Gene set: BRD-K40373196_-666_A375_6.0_h_10.0_um
Species: Homo sapiens
Database: Harmonizome dataset LINCS L1000 CMAP Signatures of Differentially Expressed Genes for Small Molecules
Set type: small molecule perturbation
Association: gene-small molecule associations by differential expression of gene following small molecule perturbation
Measurement: gene expression by L1000 assay

Increased expression (47):
- CLU (clusterin)
- ADIRF (adipogenesis regulatory factor)
- AUTS2 (activator of transcription and developmental regulator AUTS2)
- 1060P11.3
- KLF5 (KLF transcription factor 5)
- MMP3 (matrix metallopeptidase 3)
- BAG3 (BAG cochaperone 3)
- DNAJB1 (DnaJ heat shock protein family (Hsp40) member B1)
- ZFP36 (ZFP36 zinc finger CCCH-type)
- HLA-DQA1 (major histocompatibility complex, class II, DQ alpha 1)
- C6orf62 (chromosome 6 open reading frame 62)
- ISG20 (interferon stimulated exonuclease gene 20)
- EGR1 (early growth response 1)
- KLHL24 (kelch like family member 24)
- DUSP1 (dual specificity phosphatase 1)
- KDM3A (lysine demethylase 3A)
- HSPA1A (heat shock protein family A (Hsp70) member 1A)
- SOD2 (superoxide dismutase 2)
- HSPA6 (heat shock protein family A (Hsp70) member 6)
- BNIP3 (BCL2 interacting protein 3)
- INSIG1 (insulin induced gene 1)
- SHTN1 (shootin 1)
- TCEAL9 (transcription elongation factor A like 9)
- WSB1 (WD repeat and SOCS box containing 1)
- AKR1C2 (aldo-keto reductase family 1 member C2)
- MAOB (monoamine oxidase B)
- ATF3 (activating transcription factor 3)
- FOSB (FosB proto-oncogene, AP-1 transcription factor subunit)
- CHI3L1 (chitinase 3 like 1)
- FOS (Fos proto-oncogene, AP-1 transcription factor subunit)
- XIST (X inactive specific transcript)
- BTG2 (BTG anti-proliferation factor 2)
- HERPUD1 (homocysteine inducible ER protein with ubiquitin like domain 1)
- HMOX1 (heme oxygenase 1)
- CXCL2 (C-X-C motif chemokine ligand 2)
- NDRG1 (N-myc downstream regulated 1)
- VWF (von Willebrand factor)
- DCN (decorin)
- VEGFA (vascular endothelial growth factor A)
- DDIT4 (DNA damage inducible transcript 4)
- GLUL (glutamate-ammonia ligase)
- MMP1 (matrix metallopeptidase 1)
- NEAT1 (nuclear paraspeckle assembly transcript 1)
- FXYD6 (FXYD domain containing ion transport regulator 6)
- JUN (Jun proto-oncogene, AP-1 transcription factor subunit)
- HSP90AB1 (heat shock protein 90 alpha family class B member 1)
- DDIT3 (DNA damage inducible transcript 3)

Decreased expression (27):
- AREG (amphiregulin)
- ARHGDIB (Rho GDP dissociation inhibitor beta)
- AURKA (aurora kinase A)
- CCND1 (cyclin D1)
- CCNF (cyclin F)
- CEMIP2 (cell migration inducing hyaluronidase 2)
- CYP1B1 (cytochrome P450 family 1 subfamily B member 1)
- DKK1 (dickkopf Wnt signaling pathway inhibitor 1)
- ERLIN1 (ER lipid raft associated 1)
- KIF20A (kinesin family member 20A)
- LAMB1 (laminin subunit beta 1)
- LGALS3BP (galectin 3 binding protein)
- NID1 (nidogen 1)
- PLAC8 (placenta associated 8)
- PLK1 (polo like kinase 1)
- PNMA1 (PNMA family member 1)
- POLE2 (DNA polymerase epsilon 2, accessory subunit)
- PPARG (peroxisome proliferator activated receptor gamma)
- PRSS23 (serine protease 23)
- RIOX1 (ribosomal oxygenase 1)
- RRS1 (regulator of ribosome synthesis 1)
- SUPV3L1 (Suv3 like RNA helicase)
- TIPARP (TCDD inducible poly(ADP-ribose) polymerase)
- TLE1 (TLE family member 1, transcriptional corepressor)
- TLE4 (TLE family member 4, transcriptional corepressor)
- TNS3 (tensin 3)
- TRAPPC3 (trafficking protein particle complex subunit 3)
